# CPC016 NPC 24H-pyrrolidinedithiocarbamate ammonium-10.0

Organism: Homo sapiens
Source: Enrichr library LINCS L1000 Chem Pert
Set type: genes differentially expressed after treatment with a drug or compound
Resource: https://clue.io/

Up-regulated or higher (44):
IGHM, ATP6V0C, CEBPD, ALPG, CRB1, CA14, UBQLN2, SGCB, RBM15B, CNOT3, ATG12, ASAP3, CNOT8, FMO2, HERC6, ARID1A, DTL, GPX1, SYNGR3, CAPRIN1, RNF34, ADH5, SH3BP5, IFI44L, POLG2,
PTK2B, AP1S1, SPATA6, DKK3, BABAM2, CFH, SMC1A, PMAIP1, HSPH1, RRP8, GYS1, ASRGL1, ERG, DICER1, HDGFL3, CCND1, AGO2, AGRN, MTCL1

Down-regulated or lower (28):
- CBFA2T2 (CBFA2/RUNX1 partner transcriptional co-repressor 2)
- ABCA6 (ATP binding cassette subfamily A member 6)
- HSPA13 (heat shock protein family A (Hsp70) member 13)
- PPP1R7 (protein phosphatase 1 regulatory subunit 7)
- CCHCR1 (coiled-coil alpha-helical rod protein 1)
- ZNF839 (zinc finger protein 839)
- PRDM2 (PR/SET domain 2)
- HNRNPA3 (heterogeneous nuclear ribonucleoprotein A3)
- ADAMTS7 (ADAM metallopeptidase with thrombospondin type 1 motif 7)
- HNRNPL (heterogeneous nuclear ribonucleoprotein L)
- AP1M2 (adaptor related protein complex 1 subunit mu 2)
- ASXL2 (ASXL transcriptional regulator 2)
- KLHL20 (kelch like family member 20)
- CDKN2D (cyclin dependent kinase inhibitor 2D)
- DTX2 (deltex E3 ubiquitin ligase 2)
- POU4F2 (POU class 4 homeobox 2)
- CUL9 (cullin 9)
- KCNK7 (potassium two pore domain channel subfamily K member 7)
- DLGAP4 (DLG associated protein 4)
- IL16 (interleukin 16)
- NUMA1 (nuclear mitotic apparatus protein 1)
- BIN3 (bridging integrator 3)
- CARD10 (caspase recruitment domain family member 10)
- BNIP3L (BCL2 interacting protein 3 like)
- CHN2 (chimerin 2)
- AKT1 (AKT serine/threonine kinase 1)
- POU4F3 (POU class 4 homeobox 3)
- PLXNC1 (plexin C1)
